# DPM2

Organism: Homo sapiens
Source: Harmonizome dataset CM4AI KOLF21J CRISPRi Gene Perturbation Atlas
Set type: gene perturbation
Association: gene-gene perturbation associations by differential expression of gene A following perturbation of gene B
Measurement: gene expression by RNA-seq

dolichyl-phosphate mannosyltransferase polypeptide 2, regulatory subunit. Dolichol-phosphate mannose (Dol-P-Man) serves as a donor of mannosyl residues on the lumenal side of the endoplasmic reticulum (ER). Lack of Dol-P-Man results in defective surface expression of GPI-anchored proteins. Dol-P-Man is synthesized from GDP-mannose and dolichol-phosphate on the cytosolic side of the ER by the enzyme dolichyl-phosphate mannosyltransferase. The protein encoded by this gene is a hydrophobic protein that contains 2 predicted transmembrane domains and a putative ER localization signal near the C terminus. This protein associates with DPM1 in vivo and is required for the ER localization and stable expression of DPM1 and also enhances the binding of dolichol-phosphate to DPM1. [provided by RefSeq, Jul 2008] (NCBI Entrez Gene Database, 8818)

Increased expression (254):
PCDHGB2, PRH2, MUSK, PAX5, MMP12, MYBPC1, TGM3, ARMC12, SLC34A2, TEX19, CD80, RERGL, RSPH10B, MAMLD1, NPPC, NOX3, ADGRE3, TTLL10, SDS, DRC7, PROC, MYH7B, ALKAL1, ACOT12, TAS2R10,
GAD1, MEIS2, DGCR6, GRIN2C, KLRK1, BTN1A1, SPAM1, ADH4, VWA5B2, IYD, HRH1, MPL, CRYAB, CD93, TXLNB, CHADL, SLC6A2, FGD2, WDR83, AKR7L, HLX, CYP2A13, SLC25A45, GJB3, KCNJ9,
RGL4, C6orf58, RSPO3, CXCL2, MFAP5, SERF1B, PTGER4, PARP10, NANOS3, AKR1C2, CD209, BTC, MUC22, BTLA, LRRC63, TCP11, CCNB3, TNIP3, THSD8, CADM1, FRG2C, STX11, KRT81, SPATA31C1, IFIT1B,
ADRB3, ACKR5, CIMIP4, PCP4L1, HNF1A, PNLIPRP1, SOHLH1, YIPF7, LRRC8C-DT, KIF1C-AS1, C8orf90, CTXND1, RHEX, IHO1, VXN, JAML, CCN5, TMEM275, ZNF74, GPR132, VCX3B, TUBA3D, TMIE, LOC390937, TAS2R3,
RNF151, NRN1, MS4A6E, NTRK2, TSSK4, CFHR5, GJA4, VIT, CHRD, THPO, PCK1, NR0B1, GJD3, ZIK1, EAPP, PRRT4, MIA, AWAT1, SCRT1, OR8D4, IL31RA, XPNPEP2, GNG8, CXCR5, GCOM1,
CYP2A6, PLET1, SERINC4, SLC11A1, COX6A2, FAM209A, PCDHGA3, P2RY13, TEKT1, CLRN1, KLHL6, TBPL2, VAX2, KCNK9, ARHGAP20, GAB4, OR56A3, EDN2, CLDN34, EFCAB3, DQX1, SYNE3, DHH, HRCT1, FSHR,
ALDH3A1, LY6G6D, NKX6-1, ERVV-2, SERPINB7, OSR1, ETV3L, ALOX12B, ZNF831, STRC, HLA-DQB1, FAT1, LHX3, SPATA9, SVOP, C8G, PRR35, SPEF1, RBM24, NT5DC4, SCNN1B, DMRT3, NTN5, IP6K3, ART1,
TSSK1B, MLC1, EMCN, BTBD16, NAT16, SNTN, HCRTR1, PADI1, FAM81B, KCNK16, SNAI1, TMEM184A, SERPINC1, WFDC13, PRG2, NLRP1, CLEC2A, ANKRD30A, RNF224, MYO1A, MYO1G, ECM1, DNAJC22, TMIGD2, MC5R,
BMP3, C5AR2, AMER2, STEAP3, EPHB3, MT1E, STMND1, DAND5, MT1G, SUCO, ESYT2, C3, TDRD5, SCCPDH, ETFDH, LCN15, SPN, TMEM272, KLHL10, PPP1R17, GABBR2, ZNF492, SLITRK5, VAMP5, ITGA11,
DOC2B, SLC33A1, ZKSCAN4, DEK, RAB11FIP3, ZNF697, TMEM171, GREM2, COA6, FAM3A, ABLIM1, GCAT, USP43, MYCBP2, HEBP1, PRPF40A, TMEM167A, RPA2, TLE4, NT5C3B, STX1A, HSCB, PIK3R5, PPM1F, ALDH1A3,
CHMP4A, CCDC191, PLPP3, FASTKD2

Decreased expression (111):
- EXO5 (exonuclease 5)
- SV2C (synaptic vesicle glycoprotein 2C)
- CASP8 (caspase 8)
- SEC14L5 (SEC14 like lipid binding 5)
- IRF9 (interferon regulatory factor 9)
- AQP5 (aquaporin 5)
- HTRA3 (HtrA serine peptidase 3)
- SMIM36 (small integral membrane protein 36)
- PANO1 (proapoptotic nucleolar protein 1)
- IFT74 (intraflagellar transport 74)
- FGD1 (FYVE, RhoGEF and PH domain containing 1)
- ZNF879 (zinc finger protein 879)
- SYCP3 (synaptonemal complex protein 3)
- MROH6 (maestro heat like repeat family member 6)
- CACNA1F (calcium voltage-gated channel subunit alpha1 F)
- GYPE (glycophorin E (MNS blood group))
- DR1 (down-regulator of transcription 1)
- BRINP2 (BMP/retinoic acid inducible neural specific 2)
- NT5C2 (5'-nucleotidase, cytosolic II)
- NR2C2 (nuclear receptor subfamily 2 group C member 2)
- MUC1 (mucin 1, cell surface associated)
- SPINK5 (serine peptidase inhibitor Kazal type 5)
- LINC02798 (long independently transcribed non-coding RNA 2798)
- C20orf204 (chromosome 20 open reading frame 204)
- GARIN2 (golgi associated RAB2 interactor family member 2)
- GPAT4 (glycerol-3-phosphate acyltransferase 4)
- EMG1 (EMG1 N1-specific pseudouridine methyltransferase)
- PDIK1L (PDLIM1 interacting kinase 1 like)
- SOCS6 (suppressor of cytokine signaling 6)
- ORC6 (origin recognition complex subunit 6)
- ICOSLG (inducible T cell costimulator ligand)
- GLYCTK (glycerate kinase)
- MEP1B (meprin A subunit beta)
- INHBE (inhibin subunit beta E)
- PARP6 (poly(ADP-ribose) polymerase family member 6)
- FAM240C (family with sequence similarity 240 member C)
- GPR78 (G protein-coupled receptor 78)
- MZB1 (marginal zone B and B1 cell specific protein)
- OR56A1 (olfactory receptor family 56 subfamily A member 1)
- OPRK1 (opioid receptor kappa 1)
- CEBPA (CCAAT enhancer binding protein alpha)
- TBKBP1 (TBK1 binding protein 1)
- INSL3 (insulin like 3)
- SHISA8 (shisa family member 8)
- POLR3A (RNA polymerase III subunit A)
- NRIP2 (nuclear receptor interacting protein 2)
- KY (kyphoscoliosis peptidase)
- ARL13A (ARF like GTPase 13A)
- MOG (myelin oligodendrocyte glycoprotein)
- NCAPD2 (non-SMC condensin I complex subunit D2)
- PTK2 (protein tyrosine kinase 2)
- ZCCHC14 (zinc finger CCHC-type containing 14)
- BOLA3 (bolA family member 3)
- ZNF385C (zinc finger protein 385C)
- PCBP1 (poly(rC) binding protein 1)
- PSMD14 (proteasome 26S subunit, non-ATPase 14)
- CD37 (CD37 molecule)
- ADGRD1 (adhesion G protein-coupled receptor D1)
- NDUFV1 (NADH:ubiquinone oxidoreductase core subunit V1)
- ANGEL2 (angel homolog 2)
- MAP10 (microtubule associated protein 10)
- ARL11 (ARF like GTPase 11)
- DIP2A (DIP2 acetate--CoA ligase A)
- ZNF606 (zinc finger protein 606)
- NEK4 (NIMA related kinase 4)
- EXT1 (exostosin glycosyltransferase 1)
- HMOX2 (heme oxygenase 2)
- TMEM132B (transmembrane protein 132B)
- RANBP9 (RAN binding protein 9)
- KMT5B (lysine methyltransferase 5B)
- MYC (MYC proto-oncogene, bHLH transcription factor)
- NLRX1 (NLR family member X1)
- TRIM33 (tripartite motif containing 33)
- TPX2 (TPX2 microtubule nucleation factor)
- CEBPZOS (CEBPZ opposite strand)
- NIPSNAP3A (nipsnap homolog 3A)
- USP51 (ubiquitin specific peptidase 51)
- STX19 (syntaxin 19)
- CCDC172 (coiled-coil domain containing 172)
- FCHO2 (FCH and mu domain containing endocytic adaptor 2)
- FRMPD4 (FERM and PDZ domain containing 4)
- ARSB (arylsulfatase B)
- NR2E3 (nuclear receptor subfamily 2 group E member 3)
- AEN (apoptosis enhancing nuclease)
- PEX11G (peroxisomal biogenesis factor 11 gamma)
- TRIM71 (tripartite motif containing 71)
- ADGRF3 (adhesion G protein-coupled receptor F3)
- ALOX5 (arachidonate 5-lipoxygenase)
- ZNF76 (zinc finger protein 76)
- ADK (adenosine kinase)
- RBM12 (RNA binding motif protein 12)
- MEST (mesoderm specific transcript)
- XPNPEP3 (X-prolyl aminopeptidase 3)
- TLNRD1 (talin rod domain containing 1)
- PET117 (PET117 cytochrome c oxidase chaperone)
- PKD1L3 (polycystin 1 like 3, transient receptor potential channel interacting)
- CCDC66 (coiled-coil domain containing 66)
- PPP1R9B (protein phosphatase 1 regulatory subunit 9B)
- TBC1D14 (TBC1 domain family member 14)
- SELENOT (selenoprotein T)
- SLC71A1 (solute carrier family 71 member 1)
- INHBA (inhibin subunit beta A)
- CATSPER4 (cation channel sperm associated 4)
- TCF25 (TCF25 ribosome quality control complex subunit)
- MIGA2 (mitoguardin 2)
- ZMAT3 (zinc finger matrin-type 3)
- KRABD4 (KRAB domain containing 4)
- RRP1 (ribosomal RNA processing 1)
- RRP7A (ribosomal RNA processing 7 homolog A)
- PRKAB1 (protein kinase AMP-activated non-catalytic subunit beta 1)
- WDR46 (WD repeat domain 46)
